# BC-86-PL11_0.01uM

Organism: Homo sapiens
Source: Harmonizome dataset NIBR DRUG-seq U2OS MoA Box Gene Expression Profiles
Set type: drug perturbation
Association: gene-drug perturbation associations by differential expression of gene following drug perturbation
Measurement: gene expression by RNA-seq

Dose=0.01uM, 2-[(Formyl-Hydroxy-Amino)-Methyl]-Heptanoic Acid [1-(2-Hydroxymethyl-Pyrrolidine-1-Carbonyl)-2-Methyl-Propyl]-Amide, Peptide Deformylase (PDF) Inhibitors;Mitochondrial Translation Inhibitors;Membrane Alanine Aminopeptidase (Aminopeptidase N) Inhibitors targeting ANPEP, PDF (Novartis, 443600)

Increased expression (4):
- NONO (non-POU domain containing octamer binding)
- PCP4 (Purkinje cell protein 4)
- MORF4L2 (mortality factor 4 like 2)
- DMKN (dermokine)

Decreased expression (14):
- CCDC85C (coiled-coil domain containing 85C)
- CDC42EP1 (CDC42 effector protein 1)
- MEN1 (menin 1)
- ZMPSTE24 (zinc metallopeptidase STE24)
- ELAC2 (elaC ribonuclease Z 2)
- TOP1MT (DNA topoisomerase I mitochondrial)
- ERBIN (erbb2 interacting protein)
- MYO10 (myosin X)
- CFAP20 (cilia and flagella associated protein 20)
- RBM17 (RNA binding motif protein 17)
- SGSM2 (small G protein signaling modulator 2)
- SYVN1 (synoviolin 1)
- MAEA (macrophage erythroblast attacher, E3 ubiquitin ligase)
- NFS1 (NFS1 cysteine desulfurase)

Link: https://pubchem.ncbi.nlm.nih.gov/compound/443600
